Organism: Homo sapiens
Source: Enrichr library Sciplex Drug Perturbation Signatures 2025
Set type: genes differentially expressed after treatment with a drug or compound
Resource: https://jaspar.elixir.no/

Up-regulated or higher (500):
AARS1 AATF ABCC1 ABCF2 ACSM3 ACSS2 ACVR1 ADAM10 ADAM17 ADGRB3 ADIPOR2 AFDN AFF4 AFG3L2 AGO2 AHI1 AIFM1 AK3 ANK3 ANKIB1 ANKMY1 ANKRD17 ANKRD28 ANP32A AP2B1
APBB2 APPBP2 ARAP1 ARHGAP18 ARHGAP6 ARHGEF2 ARID1B ARIH2 ASAP1 ASPM ASXL1 ATAD5 ATP11B ATP2B1 ATP2C1 ATP6V0A1 ATXN2 AVL9 BAG4 BCAS3 BCL2L13 BDP1 BMP2K BNIP3L BPTF
BRD1 BRD4 BRIP1 BTG1 BZW2 CACUL1 CACYBP CALU CAMKMT CAMTA1 CAND1 CARD11 CARS1 CASP9 CASS4 CASTOR2 CBFB CBL CCDC142 CCNI CD44 CDC25C CDC42BPA CDK12 CDK13
CDK19 CDK6 CDKAL1 CDYL CEBPZ CENPE CENPF CENPO CEP350 CFAP161 CHD6 CHML CHORDC1 CLASP2 CLCN3 CLIC2 CMSS1 CNKSR3 CNOT4 CNTNAP2 COA1 COG4 COMMD1 COPA COPB2
CPEB3 CRTC3 CSTPP1 CUX1 DCAF5 DCAF6 DCAF7 DCAKD DCP2 DDI2 DENND1A DNAJC9 DSCAM DUSP16 DYRK1A ECE1 EDC3 EDEM3 EEF2 EEF2K EGLN1 EIF3B EIF3I EIF3J ELAPOR2
ELF2 ELP2 EPB41 ESCO1 EVL EXOC6B EZR FAM133B FAM13B FAM193A FAM20B FANCL FAU FBXO11 FBXO9 FGD6 FLNB FLNC FNDC3B FOXJ3 FOXK1 FOXP1 FUT8 GALNT1 GALNT5
GATAD2B GBE1 GCN1 GFRA1 GIPC1 GLG1 GNAS GNPDA1 GNS GOLGA4 GOLM2 GOLPH3 GPC6 GTF2IRD1 H3-3B HBG2 HBS1L HERC4 HIVEP1 HM13 HMGA1 HMGB2 HPCAL1 HSPA9 ICE1
IGF2BP2 IGF2BP3 IKZF1 IL6ST ILKAP ILRUN INTS6L IRF2 JAK2 JARID2 JMJD1C KAZN KCNC3 KDM2B KDM3A KDM5B KDM7A KIAA0232 KIF14 KIF16B KIF1B KIF2A KLF3 KMT2C KMT2E
KPNA6 KPNB1 KRT18 KRT19 KRT8 LACTB LARS1 LCORL LMAN1 LMNA LOC112694756 LONP2 LRCH3 LRPPRC LTBP1 MACC1 MACO1 MAGED1 MAN1A1 MAN2A1 MANBA MAP4K3 MAPK8 MARCHF6 MARF1
MARK3 MAST4 MBNL1 MBOAT2 MBTD1 MED13 MED13L MED14 MED15 MEF2C MFGE8 MFSD12 MGA MKLN1 MLLT10 MOB3A MYO18B MYO1D N4BP2 NAMPT NBAS NCOA3 NCOA6 NCOR1 NDUFS1
NEK1 NEMF NFAT5 NFIA NHLRC2 NPEPPS NR2C2 NR2F2 NRDC NRIP1 NSD3 NUDCD1 NUMB NUP153 OGDH OGT OSBP OSBPL8 OTUD5 OXSR1 P4HA1 P4HB PARD6B PATL1 PCNT
PDCD11 PFKP PHF21A PHIP PHTF1 PICALM PIK3C2A PIK3CB PIP4K2A PIP5K1C PITX1 PKM PLEKHA5 PLEKHB2 PNISR PNPLA8 POM121 PPP1R12A PPP1R12C PPP1R13L PPP1R9B PPP2R2A PPP2R5E PPP3CC PPP6R3
PREX1 PRKRIP1 PRMT2 PRPF40A PRR9 PRRC2A PRRC2C PSMD2 PSME4 PTBP3 PTGES3 PTPN4 QKI RAB10 RAB2A RAB31 RABGAP1 RAI14 RALA RAP1A RBM4 RBM6 RCOR1 RCSD1 RERE
RHAG RHOC RHOQ RIOK3 RIPK1 RLF RNF216 RNF217 RO60 ROCK1 RPL21 RPL38 RPRD2 RPS4X RPS6 RPS6KC1 RPS7 RPS8 RPS9 RRAS2 RSBN1 RSL1D1 RSRC2 RSRP1 RTF2
SATB2 SBNO1 SCAMP3 SCN9A SDHA SEC31A SECISBP2L SEPTIN6 SERBP1 SFMBT2 SH2B3 SH3GL1 SHPRH SIK3 SINHCAF SIRT2 SLC12A6 SLC20A1 SLC27A4 SLC31A1 SLC33A1 SLC35E1 SLC38A2 SLCO2B1 SMG6
SMIM44 SND1 SNTB2 SNX1 SNX29 SNX9 SORBS1 SORCS1 SORT1 SPAG9 SPATS2 SPG7 SPRED2 SPTBN1 SPTBN2 SQLE SRGAP2C SRPK1 SSBP3 SSH2 STAM STAT3 STAT5B STAU1 STK40
STON2 STRN3 STX18 STX5 STX6 SULF2 SYMPK SZRD1 TAC4 TADA3 TANGO2 TAX1BP1 TBL1XR1 TCERG1 TCF20 TEC TEX15 TFRC THOC2 TIPARP TLK2 TMBIM6 TMCO1 TMEM165 TMEM38B
TMEM65 TNFRSF1B TNIP1 TNPO1 TOP1 TOP2A TOP2B TP53BP1 TPM3 TPR TPRN TPX2 TRAM2 TRIM37 TRIM56 TRPS1 TSC22D2 TSPAN5 TTC28 TTL TTLL10 TUBA1B TXNRD1 UBA2 UBB
UBC UBE2D2 UBE2H UBE2L3 UBE3C UBLCP1 UBR5 UFD1 USP12 USP14 USP15 USP34 USP47 USP7 USP9X UTRN VCL VEPH1 VMP1 VPS13B VPS37A VPS45 VPS52 VPS54 VPS72
WAPL WDFY2 WDR26 WDR44 WNK1 WRN XPO6 XPR1 YARS1 YES1 YWHAQ YY1AP1 ZBTB35 ZBTB4 ZC3HAV1 ZDHHC17 ZFP36L2 ZFYVE9 ZMIZ1 ZMYM2 ZMYM4 ZNF451 ZNF644 ZNHIT1 ZSWIM6

Down-regulated or lower (499):
EIF2B3, ETNK1, KHDC1, DST, PHGDH, RNF168, NUP214, RARS1, RPL28, SLC25A37, CDCA8, SAMSN1, UBE3A, PAICS, MTFR1, PROC, SLC39A11, GFOD1, SENP5, NLN, CANT1, MAP4K5, ZNF586, RNF121, TYW1,
RNF8, PKIB, TRIM44, ARHGEF3, SMC5, ACBD6, CNOT10, ZCCHC8, SSR1, AFG2A, ZNF74, ZC3H3, PRKCB, SLC19A1, BRCA1, PFKFB3, NUSAP1, FBH1, ADAMTSL4, HLCS, CALM1, ZRANB3, CR1L, NCOA1, CADM2,
CCNF, BABAM2, RTN4, DNAJC10, RABGAP1L, ZNF260, NCKAP1, GAPDH, SCCPDH, NF1, SLF2, BRWD1, LDAH, ZSCAN5A, TRAF3, ARHGAP24, TIMM23, INVS, ACOD1, DNAJC6, TAF15, STMN1, PHYKPL, STAG2, SPG11,
AMBRA1, FOXK2, RIPOR3, CD81, FUS, AGO3, RPS18, TASP1, PPM1G, GCLM, RSL24D1, ADAMTS3, FGGY, BICRAL, ATP6V0E1, MRPL37, MCM4, ASF1B, TATDN1, WDFY3, PARVB, AOPEP, SLC1A5, HUWE1, ZNF121,
PSME3IP1, PAFAH1B1, HLTF, SUMF2, NUP205, ARHGAP11B, MECP2, TMEM209, FANCC, PWP1, DNMT1, ZNF609, PSMA3, FLNA, BOD1L1, MAPK1, GRID1, PIGN, FHIT, PTBP1, MMS22L, MRE11, LRRC8B, MFN2, CHCHD3,
KHDRBS1, TMEM230, SLC25A21, NT5DC1, NOC2L, MADD, SNRPD2, SLC16A1, PI4KA, UTP14A, SRRM2, AKR1A1, NOLC1, SASH1, ZBTB44, RPL7A, NDUFAF2, RANBP10, QPCTL, POLR1A, RNF213, RPLP0, ALDH1A2, ATXN10, STAMBP,
NOL10, ACTR3B, HMGCR, TNRC18, UGGT1, PRDX4, UBE4B, VWA8, CENPP, PAAF1, PKN2, RPS19, HSP90AA1, AFF1, TMCC1, NCBP1, RPS5, RHOH, GMDS, CPAP, KYAT3, INSIG1, LUZP1, FSCN1, NDUFS4,
FZR1, RHEB, MUSK, VCPIP1, SLC71A2, RPS16, CLOCK, TENT4B, BLTP3A, PTDSS1, TRIM27, CALR, STXBP5, DCP1A, PUM3, KLHDC10, SUPT3H, UBP1, MSH2, CBFA2T3, NMU, DGCR8, TAF1, NUCB1, MCU,
UTP20, KNTC1, FANCM, NSD2, ACTN4, TRA2B, GLO1, MAPK14, ACLY, TSG101, IMMP2L, FAM117A, NSD1, MAPRE2, SUCLG2, RHOBTB3, DLGAP3, AIG1, AHCYL2, RAB7A, CCNY, SETD2, PDSS2, WDR7, LDLR,
LIAS, DHX34, RPL9, MKI67, MNT, BTBD1, POLE2, RAP1B, TAPT1, CHST11, KYNU, ESRRB, PDE4DIP, SSX2IP, LYN, ACACA, ATG5, VPS35, TUG1, RACK1, XKR3, TCF12, MLH1, SGMS1, FBXO28,
SEC24B, NCALD, ZNRF3, PPIA, STK24, PRKAR1B, LIMS1, ZNF785, TGOLN2, POLA1, IDI1, LPIN2, PPA2, DNAJC7, KLHL22, UBR2, RPS2, FNBP4, PLCD1, TAF2, PPME1, TAMM41, GALNT15, TIMP1, MTOR,
MOB1A, TENM1, G3BP1, RMDN3, FASTKD1, CCT3, MTM1, HNRNPA3, APTX, LAMB1, LSG1, CAPN1, LARP4B, FBXO46, TBC1D22A, RB1, SMARCC1, CCNA2, TXNRD2, FOXN2, CTDSPL2, CAB39, PDS5A, KMT2A, TUBB,
ECPAS, GLYR1, DIAPH3, TRUB2, NSMCE2, FAR1, CREB5, TSLIG1, SUSD1, SLC35E3, TRA2A, WWP1, DMD, ORC3, CCDC91, FAM13A, GPC5, CMC1, SLC25A15, GPHRA, SIPA1L3, RPSA, CTPS2, DYNC1H1, OSTC,
PROS1, NUP210, GSE1, ZCCHC7, ZNF75A, HMBOX1, KSR1, EHMT1, PLCB1, TNKS, SESN1, GPR107, MSN, CNOT1, KANSL1, USP32, DSG2, ABL1, H2AC6, UBR1, CDC42BPB, LCOR, SLC38A10, EHMT2, TAF3,
HECTD1, GSTK1, ERCC8, SERP1, CYFIP1, MSL2, SEPTIN9, BCL2L1, NETO2, ATAD2, TNPO2, MVD, WAC, SCAF11, FAM222B, SLC20A2, XRCC4, SNRNP70, MAP3K20, MSMO1, UBE3D, POLG2, DTL, COMMD10, TAGLN2,
SUMF1, CYP20A1, PARK7, GATAD2A, PDIA4, RALY, ELP6, M6PR, ZNF83, XPO4, CELF2, NOL9, SDCCAG8, PRKCSH, CATSPER2, FCHSD2, MYO19, RFWD3, GLUL, RBBP4, GCC2, TBC1D9B, UBXN2A, TMEM131, RNASE12,
MRPS35, RBM39, MCPH1, ZC3HC1, CHUK, DDHD1, NIPSNAP2, SCD, PCDH9, GGNBP2, TANGO6, ZNF280B, TMEM64, CERS6, LTAP1, PPIL2, RPLP2, YLPM1, GPHN, ENOSF1, AK1, CLIC1, FKBP5, DNAH14, AGAP3,
GSTP1, N4BP1, PABPC1, CDC123, CHD9, ZDHHC14, CCT6A, RPTOR, U2SURP, QRICH1, BBS4, LRRC4B, UBAC1, RNF115, SAMD4A, MED27, NRF1, ENO1, KDM2A, ESRRA, PACS1, FGF13, EIF3H, TSEN2, ARFGEF2,
FASN, BRAF, ARL15, SMYD3, EGFL7, ELOVL5, FBXL13, NT5C2, TET1, EIF4G1, CEP85L, PARD3, SFPQ, APRT, ELOF1, GALNTL6, PLEC, KLHL8, CHD4, FANCA, FBXO34, INTS10, CLN6, PHLPP1, GALNT11,
B3GALNT2, ERI1, STAT5A, ZMYND8, TAOK3, MBD5, MYO9B, SCFD1, ANP32B, RALGAPA1, KRIT1, NLRP1, RHD, TOMM70, KCTD20, WDR33, SLC30A9, SCFD2, MYSM1, RPL14, CSNK2A2, TUSC3, NCOA2, RBL1

Set: K562 FLUOROURACIL 10NM 24H
